Organism: Homo sapiens
Source: Enrichr library LINCS L1000 Chem Pert
Set type: genes differentially expressed after treatment with a drug or compound
Resource: https://clue.io/

Up-regulated or higher (95):
- CYP11A1 (cytochrome P450 family 11 subfamily A member 1)
- DUSP7 (dual specificity phosphatase 7)
- CYP2E1 (cytochrome P450 family 2 subfamily E member 1)
- LMX1B (LIM homeobox transcription factor 1 beta)
- CROCCP3 (CROCC pseudogene 3)
- PTPN21 (protein tyrosine phosphatase non-receptor type 21)
- TBC1D1 (TBC1 domain family member 1)
- KCNJ5 (potassium inwardly rectifying channel subfamily J member 5)
- FSD1 (fibronectin type III and SPRY domain containing 1)
- AHCYL2 (adenosylhomocysteinase like 2)
- CAPG (capping actin protein, gelsolin like)
- EIF5 (eukaryotic translation initiation factor 5)
- CEP76 (centrosomal protein 76)
- CDK18 (cyclin dependent kinase 18)
- YME1L1 (YME1 like 1 ATPase)
- PLEKHH3 (pleckstrin homology, MyTH4 and FERM domain containing H3)
- SMARCC1 (SWI/SNF related BAF chromatin remodeling complex subunit C1)
- KCNMA1 (potassium calcium-activated channel subfamily M alpha 1)
- MOG (myelin oligodendrocyte glycoprotein)
- AMPH (amphiphysin)
- KHDRBS3 (KH RNA binding domain containing, signal transduction associated 3)
- SYTL2 (synaptotagmin like 2)
- CAST (calpastatin)
- SIGLEC8 (sialic acid binding Ig like lectin 8)
- PRAF2 (PRA1 domain family member 2)
- KRT18 (keratin 18)
- TXNRD1 (thioredoxin reductase 1)
- LHCGR (luteinizing hormone/choriogonadotropin receptor)
- AP2B1 (adaptor related protein complex 2 subunit beta 1)
- ZNF10 (zinc finger protein 10)
- MAB21L1 (mab-21 like 1)
- MPP3 (MAGUK p55 scaffold protein 3)
- PCBD1 (pterin-4 alpha-carbinolamine dehydratase 1)
- GCLC (glutamate-cysteine ligase catalytic subunit)
- IL2RB (interleukin 2 receptor subunit beta)
- ZNF493 (zinc finger protein 493)
- H2BC8 (H2B clustered histone 8)
- LIMCH1 (LIM and calponin homology domains 1)
- CDH3 (cadherin 3)
- PHKA1 (phosphorylase kinase regulatory subunit alpha 1)
- ITGB1BP1 (integrin subunit beta 1 binding protein 1)
- DPF2 (double PHD fingers 2)
- CCND2 (cyclin D2)
- CXCR4 (C-X-C motif chemokine receptor 4)
- KCND3 (potassium voltage-gated channel subfamily D member 3)
- PRY (PTPN13 like Y-linked)
- ENDOU (endonuclease, poly(U) specific)
- PGAM1 (phosphoglycerate mutase 1)
- ITCH (itchy E3 ubiquitin protein ligase)
- EI24 (EI24 autophagy associated transmembrane protein)
- CXCR5 (C-X-C motif chemokine receptor 5)
- FOXM1 (forkhead box M1)
- MAPK1IP1L (mitogen-activated protein kinase 1 interacting protein 1 like)
- SULT1E1 (sulfotransferase family 1E member 1)
- MEAK7 (MTOR associated protein MEAK7)
- RNF167 (ring finger protein 167)
- KAT7 (lysine acetyltransferase 7)
- OSBPL7 (oxysterol binding protein like 7)
- ESR1 (estrogen receptor 1)
- MPZL1 (myelin protein zero like 1)
- GMDS (GDP-mannose 4,6-dehydratase)
- CTNNAL1 (catenin alpha like 1)
- TJAP1 (tight junction associated protein 1)
- CSK (C-terminal Src kinase)
- IL6ST (interleukin 6 cytokine family signal transducer)
- INO80B (INO80 complex subunit B)
- CHAC1 (ChaC glutathione specific gamma-glutamylcyclotransferase 1)
- NFIB (nuclear factor I B)
- IMPG1 (interphotoreceptor matrix proteoglycan 1)
- IER3 (immediate early response 3)
- MAU2 (MAU2 sister chromatid cohesion factor)
- SPIDR (scaffold protein involved in DNA repair)
- EPHX2 (epoxide hydrolase 2)
- KCNK7 (potassium two pore domain channel subfamily K member 7)
- KLHDC8A (kelch domain containing 8A)
- SNX11 (sorting nexin 11)
- TAPBPL (TAP binding protein like)
- INTS9 (integrator complex subunit 9)
- CXCL2 (C-X-C motif chemokine ligand 2)
- TCEAL4 (transcription elongation factor A like 4)
- PRPF18 (pre-mRNA processing factor 18)
- TBX2 (T-box transcription factor 2)
- HSPA13 (heat shock protein family A (Hsp70) member 13)
- PGM5 (phosphoglucomutase 5)
- RBKS (ribokinase)
- DYNLT3 (dynein light chain Tctex-type 3)
- DNMT1 (DNA methyltransferase 1)
- TEAD3 (TEA domain transcription factor 3)
- APOOL (apolipoprotein O like)
- CERK (ceramide kinase)
- SPICE1 (spindle and centriole associated protein 1)
- PAIP1 (poly(A) binding protein interacting protein 1)
- IGHMBP2 (immunoglobulin mu DNA binding protein 2)
- P2RY13 (purinergic receptor P2Y13)
- ST6GAL1 (ST6 beta-galactoside alpha-2,6-sialyltransferase 1)

Down-regulated or lower (75):
- ABCC6 (ATP binding cassette subfamily C member 6)
- ABHD5 (abhydrolase domain containing 5, lysophosphatidic acid acyltransferase)
- ACRV1 (acrosomal vesicle protein 1)
- ACSBG1 (acyl-CoA synthetase bubblegum family member 1)
- ADCY2 (adenylate cyclase 2)
- ADRB3 (adrenoceptor beta 3)
- ADSS2 (adenylosuccinate synthase 2)
- AGAP2 (ArfGAP with GTPase domain, ankyrin repeat and PH domain 2)
- AKAP1 (A-kinase anchoring protein 1)
- AKR1C1 (aldo-keto reductase family 1 member C1)
- AP1M2 (adaptor related protein complex 1 subunit mu 2)
- APC2 (APC regulator of Wnt signaling pathway 2)
- ARFIP1 (ARF interacting protein 1)
- ARHGAP35 (Rho GTPase activating protein 35)
- ATXN7L1 (ataxin 7 like 1)
- B4GALT7 (beta-1,4-galactosyltransferase 7)
- B9D2 (B9 domain containing 2)
- BCLAF1 (BCL2 associated transcription factor 1)
- BCR (BCR activator of RhoGEF and GTPase)
- BEX4 (brain expressed X-linked 4)
- BRD4 (bromodomain containing 4)
- C6orf62 (chromosome 6 open reading frame 62)
- CAPRIN2 (caprin family member 2)
- CASKIN2 (CASK interacting protein 2)
- CASP1 (caspase 1)
- CBLB (Cbl proto-oncogene B)
- CCDC25 (coiled-coil domain containing 25)
- CCDC92 (coiled-coil domain containing 92)
- CCNF (cyclin F)
- CD164 (CD164 molecule)
- CD6 (CD6 molecule)
- CD69 (CD69 molecule)
- CDK19 (cyclin dependent kinase 19)
- CEP135 (centrosomal protein 135)
- CGREF1 (cell growth regulator with EF-hand domain 1)
- CHL1 (cell adhesion molecule L1 like)
- CLDN7 (claudin 7)
- COPZ2 (coat protein complex I subunit zeta 2)
- CREBBP (CREB binding lysine acetyltransferase)
- CSPG4 (chondroitin sulfate proteoglycan 4)
- CXCR3 (C-X-C motif chemokine receptor 3)
- DHRS2 (dehydrogenase/reductase 2)
- DNAJC4 (DnaJ heat shock protein family (Hsp40) member C4)
- DNASE2 (deoxyribonuclease 2, lysosomal)
- DOCK6 (dedicator of cytokinesis 6)
- DPT (dermatopontin)
- DPYD (dihydropyrimidine dehydrogenase)
- DSCR4 (Down syndrome critical region 4)
- E2F4 (E2F transcription factor 4)
- EBF2 (EBF transcription factor 2)
- EHD1 (EH domain containing 1)
- EPB41L1 (erythrocyte membrane protein band 4.1 like 1)
- ERG (ETS transcription factor ERG)
- ESRRA (estrogen related receptor alpha)
- FGFR2 (fibroblast growth factor receptor 2)
- HADHB (hydroxyacyl-CoA dehydrogenase trifunctional multienzyme complex subunit beta)
- HCG4B (HLA complex group 4B)
- HEBP2 (heme binding protein 2)
- HLF (HLF transcription factor, PAR bZIP family member)
- HLTF (helicase like transcription factor)
- HNRNPL (heterogeneous nuclear ribonucleoprotein L)
- IGL (immunoglobulin lambda locus)
- NIBAN1 (niban apoptosis regulator 1)
- PRB1 (proline rich protein BstNI subfamily 1)
- PTGS1 (prostaglandin-endoperoxide synthase 1)
- PTPRC (protein tyrosine phosphatase receptor type C)
- PTPRJ (protein tyrosine phosphatase receptor type J)
- PUM2 (pumilio RNA binding family member 2)
- PVRIG (PVR related immunoglobulin domain containing)
- RAP1GAP (RAP1 GTPase activating protein)
- RASGRF1 (Ras protein specific guanine nucleotide releasing factor 1)
- REX1BD (required for excision 1-B domain containing)
- RRN3 (RNA polymerase I transcription factor RRN3)
- TJP1 (tight junction protein 1)
- ZBTB35 (zinc finger and BTB domain containing 35)

Gene list: CPC001 HA1E 24H-piretanide-10.0
